ZNF84
Homo sapiens, CM4AI KOLF21J CRISPRi Gene Perturbation Atlas, Harmonizome

Up-regulated genes (219):
ABCB7, ACP4, ADGRG1, ADGRG3, AFTPH, AKAP7, ALDH1A3, ALDH3B1, ANKRD30A, APOH, AREG, ARL11, ASCL3, ASIC4, ATP13A5, AXDND1, BAHCC1, BARX1, BASP1, BCL2, BCL2L1, C19orf85, C1GALT1C1L, CA5A, CABS1,
CACNA1F, CALCA, CALHM1, CARD16, CBX5, CCDC154, CCDC27, CCNJL, CDC20B, CEACAM5, CERKL, CFAP47, CGB2, CH25H, CHAT, CHRNA1, CHRNB2, CLCNKA, CLEC17A, CNTN6, COMMD7, CRYGN, DAW1, DDN, DHFR2,
DIDO1, DMRTC1, DSG2, DYTN, EBI3, EDN1, EPGN, EPHB3, EPN2, ETS1, EXOC6, FAM163A, FCRL2, FER1L6, FGR, FOXJ1, FOXP3, GABRA4, GDPD3, GEMIN8, GFAP, GNB4, GP1BB, GREB1L, GRIA1,
H2BK1, H3C12, HENMT1, HIGD2B, HSPB7, HTR1B, ICAM2, IFIT1B, IGFBP5, IL17C, IL4I1, IL5, ING4, ITGAE, KANK4, KCNA2, KCNG4, KCNRG, KHDC3L, KL, KLF4, KLHL6, KLK4, KLK7, KRTAP13-4,
LCN15, LMBRD2, LMX1A, LOC124903233, LRRC72, LRRD1, LY6H, LY96, MAK, MBLAC1, MDGA2, METTL4, MFAP4, MIOX, MISP, MMEL1, MNX1, MRPS35, MYH9, MYPN, NEK4, NELFA, NLRP5, NMD3, NOVA2,
NOX1, NPFF, NT5DC4, NUPR1, NUTM2A, OLIG3, OR2J3, OR2L5, OR6B1, OR8J1, OSR2, PABPC1L2B, PAGE2B, PCDHB1, PCDHB10, PCDHGA4, PCDHGB1, PDZRN4, PHGDH, PM20D2, PNLIPRP3, PNMA5, POTEE, POU2AF3, PPBP,
PPP1R3G, PRRT1, PRRX1, PRSS36, PRSS38, PTCRA, PTK6, PTPRC, PWWP2A, RAB25, RAB41, RAPSN, RDH14, RFX3, RGCC, RGS11, RHOV, RNASE6, RNASE9, RNF113B, RTL9, S100A3, SAXO3, SCN3A, SCRT1,
SELENOS, SERPINB8, SERPIND1, SFRP5, SHC2, SHCBP1L, SLC22A16, SLC26A7, SLC30A8, SLC39A6, SLC3A2, SLC6A3, SLC7A8, SLC7A9, SMAD4, SMG1, SMPD1, SPAAR, SPATA31G1, SPINK13, SPRN, SPX, ST18, ST6GALNAC1, STMND1,
TEKT5, TEX36, TEX53, TMC2, TMEM132E, TMEM217, TNFRSF12A, TNFSF9, TPH1, TPTE, TSPAN2, TTC3, UMOD, VWA7, YIF1B, ZHX1, ZMYM2, ZNF552, ZPLD1
